# dimethadione

Organism: Homo sapiens
Source: DSigDB
Evidence: expression signature from Connectivity Map microarrays

Down in HL60 cells (1):
- LINC00273 (long independently transcribed non-coding RNA 273)

Up in PC3 cells (3):
- RAD23B (RAD23 nucleotide excision repair protein B)
- SET (SET nuclear proto-oncogene)
- SETP4 (SET pseudogene 4)
